Gene set: BRD-A13122391_16-HYDROXYTRIPTOLIDE_PL21_6.0_h_0.08_um
Species: Homo sapiens
Database: Harmonizome dataset LINCS L1000 CMAP Signatures of Differentially Expressed Genes for Small Molecules
Set type: small molecule perturbation
Association: gene-small molecule associations by differential expression of gene following small molecule perturbation
Measurement: gene expression by L1000 assay

Increased expression (75):
1060P11.3, A2M, ACTG2, ADAM28, ADIRF, ALDOB, AMT, APLP2, AQP1, BZW2, CA12, CCND2, CD59, CDH1, CLEC2B, CRYL1, CSRP2, CYFIP2, DDB2, DENND1B, DES, DMPK, EDNRA, EOGT, EPCAM,
EPHX1, FABP5, FGFR3, GATM, GOLGA8B, GPX3, GUCY1A1, IDH2, IGFBP7, IL17RB, INSM1, KRT5, KRT6A, LGMN, MDK, MICAL1, MICALL1, MYH11, NT5E, OAT, OGA, OXCT1, PBLD, PCSK1N, PDLIM1,
PELI1, PLGRKT, PLTP, PLVAP, PMAIP1, PPP1R12B, PROM1, PSIP1, RAB31, RGS1, RNASE1, RUBCNL, SAT1, SFRP1, SMTN, SORBS1, SPINT2, STAB1, TKTL1, TPP1, TRIB2, TRPS1, TSC22D3, TSPAN13, XIST

Decreased expression (108):
SLC30A1, INSIG1, CDH2, CEBPB, FZD2, CEACAM5, LMO2, CX3CR1, USP1, MNDA, STC2, HK2, SLC16A3, TCF7L2, EIF5, MTF2, SLC5A3, PXDN, SAP30, FADD, BAZ1A, CEBPZ, MGAT2, TM4SF1, TGFBR2,
SRC, RGS4, CRIM1, NR3C1, MID1IP1, CALR, TNFAIP8, PLK1, CHERP, NNMT, GSPT2, PLAC8, HMG20B, RAE1, EFHD2, TLE1, NCK1, TNFRSF11B, KRT7, ADRB2, SRGN, SLC38A2, LIMCH1, CEBPA, DKK1,
ELANE, BDNF, TIMM9, MYC, PTPN6, NEDD9, XBP1, TIMM13, PRKCD, CDC25A, DUOX2, NOTCH2, PPM1A, CHAC1, MAPK6, TSEN2, CENPA, SNRPE, GLRX, RRS1, HSPA8, CITED2, ADGRG2, SUV39H1, DYRK2,
EIF5A, FBXO34, CCL2, TRAK2, DNAJA1, JMJD6, MAX, CXCL13, DNAJB1, H2AX, KEAP1, TUBA4A, CD55, RAPGEF2, GPRC5A, CCNA2, GAS1, NAT1, AURKA, CHORDC1, POU2AF1, ARHGEF2, NUP62, EFEMP1, HSPH1,
FASTKD5, CEMIP, CDK7, PRP4K, CDC42EP4, SESN1, RIN2, TNFAIP6
